GSE69869 0 V 1 PANOBINOSTAT MOUSE
Mus musculus, Enrichr library RummaGEO DrugPerturbations 2025

Study: GSE69869
Set type: genes differentially expressed after treatment with a drug or compound
Resource: https://rummageo.com/

Up-regulated or higher (1318):
2900026A02Rik, 6430548M08Rik, Abca1, Abcb9, Abcc3, Abcd2, Abcd4, Abcg1, Abhd3, Abhd4, Abhd5, Abi3, Abtb1, Abtb2, Acaa2, Acad11, Acadm, Acads, Acadsb, Acap2, Acer3, Acot11, Acox1, Acox3, Acp5,
Acsbg1, Acsf2, Acss2, Actn1, Actn4, Adam10, Adam15, Adam17, Adam8, Adam9, Adamts16, Adcy7, Add3, Adgb, Adgre1, Adipor2, Adora2b, Adrb1, Adrb3, Aebp1, Aff1, Afg3l2, Aga, Agfg2, Ago4,
Agtrap, Ahr, Aif1, Akap13, Aktip, Alcam, Aldh1a3, Aldh2, Aldh4a1, Aldoc, Mak, Angel1, Angptl2, Ankrd35, Ankrd42, Ankrd63, Anks3, Anpep, Antxr2, Anxa11, Anxa2, Anxa4, Anxa5, Anxa6, Anxa7,
Ap1s2, Ap3m1, Ap3s1, Apcdd1, Aph1b, Aplp2, Apoe, Appl2, Arap1, Arfgap3, Arfip1, Arhgap17, Arhgap22, Arhgap26, Arhgef10, Arhgef19, Arid5a, Arl13b, Arl8b, Armc7, Armh1, Arpc1b, Arsa, Arsk, Asah1,
Asap3, Aspa, Atf3, Atf6, Atf7, Atg101, Atg12, Atg2a, Atosb, Atox1, Atp10a, Atp1b2, Atp2b4, Atp6ap2, Atp6v0a2, Atp6v0d2, Atp6v1a, Atp6v1d, Atp7b, Avpi1, Axl, B2m, B4galt4, B4galt7, Baiap2,
Baiap2l1, Bbln, Bcam, Bcan, Bcap31, Bcat2, Bche, Bcl11b, Bcl2l11, Bcl2l12, Bcl6, Bgn, Bin2, Blvrb, Bmal1, Bmf, Bspry, Bst2, Btg2, C1qa, C1qb, C1qc, C2cd2, Cab39l, Cage1,
Calcoco1, Calu, Camk1, Camk2n1, Capg, Capn1, Capns1, Card10, Card19, Ca3, Caskin2, Casp6, Casp9, Casz1, Cbx4, Cbx7, Ccdc107, Ccdc8, Ccdc87, Ccdc89, Ccl2, Ccnd2, Ccnd3, Ccpg1, Cd151,
Cd164, Cd274, Cd300lb, Cd302, Cd44, Cd47, Cd48, Cd52, Cd53, Cd63, Cd68, Cd72, Cd81, Cd83, Cd86, Cd9, Cdk18, Cdkn1a, Cds1, Cebpa, Cenatac, Cfap157, Cfap184, Cfap45, Cfap52,
Cfap69, Cfh, Cgas, Cgn, Cgnl1, Cgrrf1, Chad, Chchd7, Chp1, Chrd, Chrm4, Chrnb4, Chst12, Chst8, Cib1, Cib2, Cish, Clba1, Clcn7, Clec11a, Clec12a, Clec5a, Cln5, Cln8, Clybl,
Cmbl, Cmtm6, Cndp2, Cnn2, Cnnm2, Cnnm4, Cnot12, Coa5, Col11a1, Col14a1, Col15a1, Col16a1, Col18a1, Col4a5, Col5a2, Col6a1, Col6a2, Col8a1, Col8a2, Copz2, Coq10b, Coro1b, Cotl1, Cpeb3, Cpeb4,
Cped1, Cpne3, Cpq, Cpt2, Creb3l1, Creb3l2, Crebl2, Creg1, Creg2, Crip2, Crispld2, Crlf1, Crnkl1, Cry2, Crybb3, Csf1, Cspg4, Csrp1, Ctnna1, Ctns, Ctr9, Ctsa, Ctsb, Ctsc, Ctsd,
Ctsh, Ctsl, Ctss, Ctsz, Cttnbp2nl, Cx3cl1, Cxcl14, Cyb5a, Cyb5r1, Cyb5r3, Cyb5rl, Cyba, Cybb, Cygb, Cyld, Cyp19a1, Cyp46a1, Cyth1, Dab2, Dact3, Dad1, Dag1, Daglb, Dbi, Dbt,
Dcbld2, Dcun1d3, Dcxr, Ddt, Decr1, Dennd10, Dennd2b, Dennd2c, Derl1, Dgat2, Dgkb, Dgkq, Dhrs11, Dhrs7, Dhx58, Diaph2, Dkk3, Dlec1, Dlx3, Dnai1, Dnai4, Dnajb11, Dnajb9, Dnajc1, Dnajc16,
Dnajc3, Dnase1l1, Dnase2a, Dnm2, Dock2, Dock5, Dok4, Dolk, Dop1b, Dpf3, Dpp7, Dram1, Drc2, Dusp5, Dusp6, Ece1, Ecm1, Edem3, Eef2kmt, Eeig1, Eepd1, Efcab14, Efemp2, Efhd2, Efnb1,
Efr3a, Egr2, Ehd4, Ell2, Elmo2, Elmod2, Elmod3, Eloa, Elovl1, Elovl5, Emc9, Eml2, Eml3, Emp2, Emp3, En2, Engase, Eno2, Enpep, Enpp1, Epb41l2, Epg5, Epha2, Epha4, Ephb3,
Ephx1, Ephx2, Ern1, Ero1b, Erp44, Espn, Etfa, Etfb, Etfdh, Ethe1, Etv5, Exd1, Eya3, Ezh1, Fads3, Fam114a1, Fam117a, Fam186a, Fam234a, Fam241a, Farp2, Fbxl8, Fbxo2, Fbxo33, Fcer1g,
Fchsd1, Fcrl2, Fgf11, Fgfr1, Fgfr3, Fgfrl1, Fhdc1, Fhod1, Fkbp14, Fkbp9, Fkbpl, Flvcr2, Fnbp1, Fndc1, Fndc3b, Fos, Foxo1, Foxq1, Fpr1, Frem1, Frem2, Frmd6, Frmd8, Fryl, Fstl3,
Fth1, FTL, Fuca1, Fuca2, Fxyd1, Fxyd5, Fzd7, Fzd8, Gabarap, Gadd45b, Gale, Galm, Galns, Galnt10, Galnt12, Gas2l1, Gas6, Gba1, Gca, Gchfr, Gcnt1, Gdpgp1, Gfpt2, Ggcx, Ggh,
Ghdc, Ghitm, Gla, Glb1l2, Glipr1, Glmp, Glrx, Gm2a, Gmppb, Gna12, Gnai2, Gng12, Gng8, Gngt2, Gnpda1, Gnrh1, Gns, Golph3, Gpam, Gpr108, Gpr137b, Gpr155, Gpx8, Grb14, Gria3,
Grk5, Grn, Gstk1, Gstt1, Gtpbp2, Gtpbp3, Gusb, Gxylt2, Gyg1, Gzf1, H1f0, H1f2, H1f4, H3c13, Habp4, Hacd4, Hadh, Hadha, Hadhb, Havcr2, Hcar1, Hcar2, Hcfc1r1, Hck, Ppox,
Heatr5a, Hebp1, Helb, Helz2, Hexa, Hexb, Hey1, Hibadh, Hibch, Hk3, Hmg20b, Hmgcl, Hnmt, Cpd, Hook2, Hoxa1, Hrh1, Hs3st1, Hs3st6, Hs6st1, Hsd17b4, Hsdl2, Hsp90b1, Hspa13, Hspa1a,
Hspa2, Hspa5, Htatip2, Htra1, Hyal1, Hycc1, Dap, Icam1, Icam5, Idnk, Iffo2, IFI27L2, Ifi30, Ifi35, Ifih1, Ifnar1, Ifnar2, Ift20, Igf1, Igf2bp2, Igf2r, Igfbp5, Igfbp7, Ikbip, Ikbke,
Il10ra, Il10rb, Il11ra1, Il12rb1, Il17ra, Il17rd, Il18, Il1rn, Il33, Il6st, Ildr2, Inpp5a, Insl6, Intu, Iqcg, Iqgap1, Iqsec1, Irf1, Irf8, Isca1, Iscu, Isg15, Itga10, Itga6, Itga7,
Itga8, Itgav, Itgax, Itgb5, Itgbl1, Itm2b, Itm2c, Itpka, Itpr1, Itpr3, Itprid2, Jag1, Jdp2, Junb, Kank1, Kcng1, Kcnj4, Kcnn3, Kctd11, Kdm1b, Kif19a, Mpp1, Kif7, Kif9, Kifc2,
Kiss1r, Klf5, Klhl25, Klhl28, Klhl36, Klhl5, Klrg2, Kremen1, Kyat3, Lactb, Lama2, Lama5, Lamc1, Lamp1, Lamp2, Laptm4a, Laptm5, Lasp1, Lclat1, Ldaf1, Ldlrad4, Ldlrap1, Lgals1, Lgals3, Lgals8,
Lgals9, Lgmn, Lgr4, Lhfpl1, Lima1, Lipa, Litaf, Lix1l, Llgl2, Lman1, Lmbrd1, Lnx2, Loxl3, Lpcat2, Lpcat3, Lrp10, Lrp5, Lrrc75a, Lrrfip1, Lst1, Ltbp3, Ltbp4, Lum, Luzp1, Ly9,
Lyn, Lyst, Lztfl1, M6pr, Mafb, Mafk, Magi3, Magt1, Mamld1, Man1c1, Man2b1, Man2b2, Manba, Map1lc3b, Map2k3, Map3k14, Map3k5, Map4k2, Gck, Mapk15, Mapkapk2, Mapkapk3, Marchf2, Marchf3, Mast3, Mast4,
Mavs, Mbd4, Mboat7, Mcee, Mcfd2, Metrn, Metrnl, Mfsd1, Mfsd11, Mfsd12, Mgp, Mgst3, Micall2, Micu1, Mims2, Mitd1, Mitf, Mknk1, Mknk2, Mlec, Mlph, Mmd, Mmp12, Mmp17, Mmp28,
Mmp8, Mmut, Mocos, Mocs2, Mogat2, Mpv17l2, Mr1, Mrc2, Mroh1, Ms4a7, Msr1, Msrb1, Mtarc2, Psap, Mtm1, Mtmr11, Mtmr6, Mvb12a, Mxd1, Mxra7, Mxra8, Myadm, Mycbp, Myd88, Mylip,
Myo10, Myo1c, Myo1e, Myo1f, Myo6, Myo7a, Myof, Myorg, Nab2, Nabp1, Nacc2, Naga, Naglu, Nans, Napepld, Naprt, Natd1, Nbeal2, Nccrp1, Nceh1, Nckap1l, Ncoa3, Ncoa4, Necap2, Nectin2, Nectin4,
Nemp1, Nes, Neu3, Neurl1a, Nfatc2, Nfatc2ip, Nfe2l2, Nfkb2, Nfkbie, Nherf1, Nhsl3, Niban1, Niban2, Nipa2, Nmrk1, Nod2, Arc, Notch1, Notch2, Npc1, Npc2, Npl, Nptn, Nqo2, Nr4a1,
Tec, Nr4a3, Nrbf2, Nrip3, Nrros, Ntaq1, Ntn1, Nuak2, Nucb1, Nudt22, Numb, Nup62cl, Nupr1, Nxnl1, Nxph3, Nxph4, Oaf, Oat, Ocel1, Odad1, Ogfod1, Olfml1, Olig1, Omd, Oplah, Optn,
Orai1, Orai3, Ormdl2, Ormdl3, Os9, Osbpl2, Osbpl7, Ostf1, Ostm1, Otulinl, Otx1, P2rx4, P3h1, P4ha1, P4ha2, P4hb, Pacsin2, Pald1, Palld, Pals1, Paox, Pag1, Parm1, Parp10, Pbxip1,
pc, Pcolce, Pcp4l1, Pctp, Pcyox1, Pde1a, Pdgfa, Pdgfrl, Pdia3, Pdia4, Pdia6, Pdxk, Pdzd7, Peak1, Peds1, Pex11a, Pex13, Pgap2, Pgcka1, Pgd, Pigf, Pgm1, Pgm2l1, Pgpep1, Phaf1,
Phf13, Phldb3, Pi4k2a, Pi4k2b, Pid1, Pierce1, Piezo1, Piga, Pign, Pik3ap1, Pik3cb, Pikfyve, Pilra, Pitpna, Pla2g15, Pla2g4a, Plaat3, Plag1, Plat, Plau, Plbd2, Plcb3, Plcd1, Plcd3, Plcg2,
Pld3, Plek, Plekha7, Plekha8, Plekhf1, Plekhg3, Plekhg6, Plekhm1, Plekho2, Plin3, Plod1, Plod2, Pls3, Pltp, Plxdc1, Pmaip1, Pnp, Pon3, Postn, Pou3f1, Ppard, Ppargc1a, Ppfibp2, Ppip5k1, Ppm1j,
Ppm1m, Ppp1r13b, Ppp1r1b, Ppp1r3b, Ppt1, Prdx1, Prkcd, Prkci, Prkx, Prob1, Proca1, Prokr1, Pros1, Prr13, Prr32, Prr5, Prrt1, Prss12, Prss16, Cap1, Psd3, Psen2, Psmb8, Psme2, Ptger4,
Ptges, Ptgr1, Ptgr2, Ptk2b, Ptk7, Ptpn14, Ptpn6, Ptpru, Ptrh1, Pttg1ip, Pwwp2b, Pxdc1, Pxk, Pxn, Pygb, Pygl, Pyroxd2, Qsox1, Rab11fip1, Rab11fip5, Rab13, Rab18, Rab20, Rab31, Rab32,
Rab37, Rab3d, Rab3il1, Rab40b, Rab5if, Rab9, Rabgef1, Rac2, Rai14, Ralb, Ranbp10, Rasa4, Rasgef1b, Rb1, Rbl2, Rbm11, Rbms2, Rbp1, Rcn3, Rdm1, Rell1, Renbp, Reps2, Rfx2, Rgl1,
Rgl3, Rgma, Rgs10, Rgs2, Rgs9bp, Rhbdf1, Rhbdf2, Rhbdl3, Rhoc, Rhod, Rhof, Rhog, Rhpn2, Rilpl2, Rassf4, Ripk1, Rnd1, Rnf13, Rnf135, Rnf166, Rnf181, Rnf185, Rnh1, Rpa1, Rps6ka1,
Rras, Rras2, Rrbp1, Rsad2, Rsrp1, S100a1, S100b, S1pr2, S1pr3, Sack1g, Sacm1l, Saraf, Scly, Scpep1, Scube1, Sdc2, Sdc4, Sdcbp, Sec14l1, Sec14l5, Sec16a, Sec23ip, Sec24d, Secisbp2l, Sel1l,
Selenof, Selenom, Selenop, Serinc3, Serinc5, Serp1, Serpine2, Serpinf1, Serping1, Serpinh1, Sertad1, Sertad3, Sesn2, Sesn3, Sfrp1, Sft2d1, Sft2d2, Sgcd, Sgpl1, Sh2d4b, Sh3bgrl3, Sh3bp1, Shc1, Shkbp1, Shpk,
Siae, Sipa1, Sipa1l2, Sir2l1, Sirt7, Skap2, Slamf7, Slc10a3, Slc11a2, Slc12a4, Slc12a7, Slc13a5, Slc15a3, Slc16a10, Slc16a2, Slc17a7, Slc1a3, Slc1a5, Slc24a3, Slc25a20, Slc25a29, Slc25a30, Slc25a35, Slc25a37, Slc25a42,
Slc26a1, Slc26a11, Slc26a2, Slc29a3, Slc2a8, Slc31a2, Slc33a1, Slc35a2, Slc35d2, Slc35f5, Slc35f6, Slc37a2, Slc38a12, Slc39a13, Slc45a3, Slc45a4, Slc4a2, Slc66a1, Slc67a2, Slc6a7, Slc71a2, Slc7a7, Slc7a8, Slc8b1, Slc9a6,
Slc9a9, Smad3, Smarca2, Smim1, Smim15, Smtnl2, Snai1, Snap23, Snap29, Snapc1, Snx11, Snx14, Soat1, Sod3, Sorcs2, Sox8, Spata13, Spata2l, Specc1, Spef2, Spidr, Spmap2l, Spred1, Spsb1, Spsb2,
Sptlc2, Spty2d1, Sqor, Sri, Ssh3, St6galnac4, Stard5, Stat1, Stat2, Stat3, Stat5a, Steap3, Steep1, Stim1, Stimate, Stk10, Stk32c, Stk4, Stk40, Stom, Ston2, Strip2, Stum, Stx11, Stx3,
Stx4a, Stx6, Stx7, Stxbp3, Sucnr1, Sulf1, Suox, Susd3, Susd6, Swap70, Swt1, Syap1, Syne3, Syngr2, Sypl1, Sytl5, Tacc1, Taf13, Taldo1, Tango2, Tank, Taok3, Tapbp, Tbc1d20, Tbc1d23,
Tbc1d24, Tbc1d2b, Tbc1d8b, Tchh, Tcim, Tcirg1, Tcn2, Tcp11l2, Tctn2, Tctn3, Tdrd7, Tdrp, Tead3, Tecpr1, Tektip1, Polk, Tent5c, Tepsin, Tesk2, Tex2, Tfeb, Tgfb1, Tgm2, Thy1, Tiam2,
Ticam1, Timp1, Timp2, Tle2, Tm2d2, Tm9sf2, Tmbim1, Tmbim6, Tmc4, Tmed7, Tmem102, Tmem119, Tmem120a, Tmem120b, Tmem132c, Tmem135, Tmem150a, Tmem176a, Tmem184b, Tmem19, Tmem256, Tmem38b, Tmem47, Tmem50a, Tmem50b,
Tmem51, Tmem63a, Tmem86a, Tmem9b, Tmod3, Tmsb4x, Tnfaip2, Tnfaip8, Tnfrsf12a, Tnfrsf1b, Tnfrsf25, Togaram1, Tor1aip2, Tor3a, Lcp1, Tpcn1, Tpp1, Tpst2, Tradd, Tram2, Trem2, Trim13, Trip10, Trpm4, Tshr,
Tsku, Tspan14, Tspan17, Tspan31, Tspan9, Tst, Ttc12, Ttc23, Ttc7, Ttll3, Ttyh2, Tuft1, Tulp3, Tusc2, Twf2, Txndc16, Tyk2, Tyrobp, Uap1l1, Uba5, Ubash3b, Ubtd1, Ugdh, Unc5b, Uso1,
Usp20, Usp28, Usp8, Utp11, Vasp, Vav1, Vcl, Vill, Vkorc1, Vmp1, Vps13c, Vps13d, Vps26a, Vps26c, Vps35, Wdfy2, Wdr44, Wdr81, Whrn, Wipi1, Wls, Wnk4, Wnt9a, Wwc2, Wwtr1,
Xkr8, Xpr1, Ypel5, Zbtb4, Zbtb46, Zbtb7b, Zcchc24, Zfand6, Zfp217, Zfp277, Zfp36l1, Zfp385a, Zfp69, Zfyve21, Znfx1

Down-regulated or lower (1495):
Aatk Abca2 Abhd16a Abi2 Abl2 Abr Acin1 Acp1 Acsl6 Actl6a Actr8 Acvr2b Adam19 Adam22 Adamts19 Adcy1 Adcyap1r1 Adgra3 Adgrg1 Adgrl1 Adnp Adra2c Afdn Agap1 Agbl5
Agk Ago1 Ago2 Agtr2 Ahctf1 Ahcyl1 Ak5 Akap8 Akt1s1 Akt3 Alg10 Alkbh1 Alyref Amer2 Ampd3 Anapc1 Anapc15 Anapc4 Anapc5 Angel2 Ank Ank2 Ank3 Ankfn1 Ankle2
Ankrd11 Ankrd13b Ankrd17 Ankrd45 Ankrd52 Anln Ano8 Anp32a Anp32b Anp32e Ap3b2 Ap4m1 Apba2 Apbb1 Apbb3 Hap1 Apex2 Arfgef3 Arhgap11a Arhgap19 Arhgap21 Arhgap32 Arhgap33 Arhgap35 Arhgdig
Arhgef28 Arhgef39 Arhgef40 Arhgef9 Arid1a Arid1b Arid2 Ark2c Arl2bp Armcx4 Arnt2 Arpp21 Asb13 Ash1l Ash2l Aspm Aspscr1 Asxl1 Asxl3 Atad2b Atcay Atf7ip Atl1 Atn1 Atp13a1
Atxn2l Atxn7l2 Aurka Aurkb Auts2 B3galnt1 B4galnt1 B4galnt4 B4galt2 B4galt6 Bard1 Baz1b Bcas2 Bcat1 Bcl11a Bcl2l13 Bcl7a Bcl7b Bclaf1 Bcor Bend3 Bend5 Bex2 Bicral Birc5
Bivm Bmi1 Bnip1 Bok Borcs7 Bptf Brd1 Brd3 Brd4 Brd8 Brd9 Brpf3 Brsk1 Brsk2 Btbd19 Btbd8 Btf3l4 Bub1b Bzw2 C2cd3 C2cd5 Ca12 Cacna1c Cacna1d Cacna2d2
Cacng3 Cacng4 Cad Camk1d Camk2b Camsap1 Camsap2 Camta1 Cand1 Capn15 Caprin1 Carm1 Carmil2 Carmil3 Casc3 Casd1 Cask Casp2 Casp3 Cbarp Cbfb Cbln2 Cbx3 Cbx5 Cc2d2a
Ccar2 Ccdc116 Ccdc149 Ccdc34 Ccdc40 Ccdc57 Ccdc88c Ccna2 Ccnb1 Ccnb2 Ccnd1 Ccnf Ccnj Ccser1 Cct3 Cd24a Cd276 Cd2bp2 Cdc20 Cdc25a Cdc25b Cdc25c Cdc26 Cdc45 Cdca2
Cdca3 Cdca5 Cdca7l Cdca8 Cdh2 Cdk1 Cdk2ap1 Cdk5r1 Cdk5rap2 Cdkn1b Cdt1 Cdv3 Celf1 Celf3 Celsr2 Celsr3 Cenpa Cenpc1 Cenph Cenpi Cenpn Cenpo Cenps Cenpv Cenpw
Cep128 Cep170 Cep250 Cep57 Cep63 Cep68 Cep72 Cep89 Cep97 Cerk Cers5 Cfap74 Chd3 Chd5 Chd7 Chd8 Chek1 Chn1 Chrna3 Chrnb2 Chst10 Cibar1 Cilk1 Ckap2 Ckap2l
Cks1b Cks2 Clasp1 Clcn4 Clcn5 Clmp Clpb Clspn Cnbp Cnih3 Cnksr2 Cnnm1 Cnot1 Cnot6 Cnot7 Cnot8 Cnot9 Cnppd1 Cntrob Coil Cops3 Coq2 Coq7 Coro2b Cpeb1
Cplane1 Cplx1 Cplx2 Cpsf1 Cpsf7 Cracd Crebbp Crtc1 Csde1 Csnk1e Csnk2a1 Cstf1 Cstf2 Ctbp1 Ctbp2 Ctc1 Ctcf Ctps1 Ctxn1 Cuedc1 Cul1 Cul4b Cul7 Cux1 Cwc22
Cwf19l1 Cxxc5 Cyb561 Cyth2 D630045J12Rik Dab2ip Dapk1 Dazap1 Dbf4 Dbn1 Dbndd1 Dcaf1 Dcaf15 Dcaf17 Dchs1 Dclk2 Dcps Dctd Dcx Ddx1 Ddx18 Ddx23 Ddx25 Ddx39b Ddx47
Ddx5 Ddx51 Ddx6 Def8 Dele1 Dennd2a Dennd5b Dennd6b Dffb Dgcr8 Cit Dhx15 Dhx30 Dhx35 Dhx38 Diaph3 Dicer1 Dido1 Dip2b Dip2c Dipk1b Dis3l2 Dkc1 Dlg3 Dlg4
Dlg5 Dlgap2 Dlgap5 Dlk1 Dna2 Dnah1 Dnajb12 Dnajb5 Dnajc17 Dnajc27 Dnajc7 Dnm1 Dnmt1 Dnmt3a Doc2a Dock3 Dock7 Dph3 Dph7 Dpysl2 Drd4 Drosha Dscam Dscc1 Dsn1
Dtl Dtwd2 Dus3l Dusp16 Dusp26 Dusp8 Dut Dyrk1a E2f1 E2f2 E2f3 E2f7 E4f1 Ebag9 Ecd Ecpas Ect2 Eef2k Efna5 Efs Egln2 Ehbp1 Ehmt1 Eid1 Eif1ax
Eif4a1 Eif4b Eif4enif1 Eif4g2 Eif4g3 Eif5 Elapor2 Elavl3 Elovl4 Elovl6 Elp4 Eme1 Enah Ep300 Ep400 Epb41 Epb41l1 Epc1 Epc2 Epha7 Eri2 Espl1 Evl Ewsr1 Exo1
Exosc10 Eya1 Eya4 Ezh2 Faap20 Fam117b Fam13c Fam163a Fam167a Fam168b Fam169a Fam171a2 Fam171b Fam216a Fam81a Fam98b Fancd2 Fanci Farp1 Faxc Fbrsl1 Fbxl16 Fbxl19 Fbxo34 Fbxo5
Fbxo7 Fev Fgd1 Fhip1a Fignl1 Filip1 Fip1l1 Fiz1 Fkrp Fktn Fndc4 Foxj3 Foxm1 Foxred2 Frmd4a Fsaf1 Fubp1 Fus Gab2 Gabbr2 Gabpb1 Gabpb2 Gabrb3 Gad2 Galnt17
Galnt9 Gapvd1 Gata3 Gatad2b Gatc Gdap1 Gemin6 Gfra4 Ggt7 Gins1 Gjd2 Gjd3 Glt1d1 Gmeb1 Gmeb2 Gmip Gmnn Gnaq Gnas Gnl3 Gosr1 Gpatch4 Gpr173 Gpr19 Gpr68
Gprasp1 Gprasp3 Gpsm1 Gpsm2 Gramd2a Gramd4 Grb10 Gria4 Grid1 Grik5 Grin1 Grsf1 Gsdme Gse1 Gsk3b Gstcd Gtf2a1 Gtf2ird1 Gtf3c2 Gtf3c3 Gtf3c6 Gtpbp4 Gtpbp6 Gtse1 H2az1
Hace1 Hand2 Haus5 Hcfc1 Hdac10 Hdgf Hdgfl3 Hectd1 Hecw1 Hecw2 Hemk2 Hfm1 Hira Hirip3 Hjurp Hmbox1 Hmg20a Hmga1 Hmgb1 Hmgb2 Hmgb3 Hmgn1 Hmgn2 Hmgxb4 Hmmr
Hnrnpa0 Hnrnpa1 Hnrnpa2b1 Hnrnpab Hnrnpd Hnrnpdl Hnrnpk Hnrnpl Hnrnpll Hnrnpm Hnrnpr Hnrnpu Hnrnpul1 Homer3 Hoxc4 Hp1bp3 Hr Hrk Hsp90ab1 Hunk Hus1 Huwe1 Hyls1 Ibtk Ica1
Ica1l Ighmbp2 Iglon5 Igsf21 Igsf9 Ikzf4 Ilf3 Impact Incenp Ing5 Ino80 Ino80c Ino80d Inpp5f Inppl1 Insm1 Ints14 Ints6 Ints7 Ip6k2 Ipo9 Iqgap3 Irak1 Irak1bp1 Irf2bpl
Isg20l2 Isl1 Islr2 Isoc1 Isy1 Itfg2 Iws1 Jade1 Jade3 Jag2 Jakmip2 Jarid2 Jpt2 Kansl1 Kansl2 Kat14 Kat2a Kat5 Kat6b Kat7 Kbtbd2 Kcnip1 Kcnk9 Kcnq4 Kctd15
Kdm1a Kdm2b Kdm2a Kdm3b Kdm4a Kdm6b Kdm8 Khsrp KIAA1549L Kif11 Kif14 Kif15 Kif20a Kif22 Kif23 Kif2c KIF4A Kif5c Kirrel3 Kit Klf7 Klhdc2 Klhdc8b Klhl23 Klhl32
Klhl34 Kmt2b Kmt2d Kmt2e Kmt5b Knstrn Krabd3 Ksr2 Lancl2 Larp1 Larp7 Lats1 Ldb1 Leo1 Lhfpl4 Lig1 Lig3 Limd2 Lin28b Lin9 Lingo1 Lmnb1 Lmo1 Lmo3 Lpar2 Lrba
Lrfn4 Lrp3 Lrp8 Lrrc4 Lrrc49 Lrrc4b Lrrc61 Lrrc8d Lrwd1 Lsm3 Lsm4 Lsm6 Luc7l Lysmd2 Mab21l1 Mab21l2 Maco1 Macroh2a2 Mad2l1 Mafg Bap1 Magi2 Magohb Maml3 Man2c1
Manbal Maneal Map1b Map1s Map2k7 Map3k4 Map4k4 Mapk11 Mapk6 Mapk8ip2 Mapre1 Marchf11 Marcks Marcksl1 Mark1 Mast1 Mat2a Matcap2 Maz Mbd3 Mbtps2 Mcf2l Mcm10 Mcm2 Mcm3
Mcm3ap Mcm4 Mcm5 Mcm6 Mcm7 Mcmbp Mcph1 Mcrs1 Mdk Meaf6 Mecp2 Med16 Med24 Med30 Melk Metap2 Mettl14 Mettl22 Mettl25 Mettl4 Mettl9 Mex3a Mex3b Mfsd6 Mgat5b
Mindy4 Mios Mipol1 Mkrn2 Mks1 Mlh1 Mllt10 Mllt6 Mmp16 Mmp24 Mnt MORC2 Morf4l2 Mpdu1 Mphosph9 Mpp3 Mre11a Mri1 Mrpl48 Msantd3 Msh3 Msi1 Msl1 Mta1 Mta3
Mtbp Mtcl2 Mtcl3 Mthfd1l Mthfd2l Mtmr7 Mtx2 Mtx3 Mvb12b Mxd3 Myb Mybl2 Mycl Myef2 Myh10 Myh7b Myo19 Mzf1 N4bp2 Naa40 Nabp2 Nalf2 Nanos3 Nap1l1 Nasp
Nbea Nbn Ncapd2 Ncaph Ncaph2 Ncdn Nckap1 Ncoa2 Ncoa6 Ncor1 Ncs1 Ndc1 Ndc80 Ndst1 Necab2 Nedd4 Nefh Nek2 Nek3 Nelfcd Nell2 Nexmif Nf1 Nfasc Nrf1
Nfyb Nfyc Nhlrc2 Nhsl1 Nif3l1 Nkain1 Nkrf Nlgn2 Nmral1 Nob1 Noc2l Nol12 Nol4 Nol4l Nono Nop56 Nop58 Nova1 Npm1 Nr2c2 Sf1 Nras Nrcam Nrde2 Nrp2
Nrxn2 Nsd1 Nsd2 Nsg1 Nsmaf Nsmce1 Nsmce4a Nt5c2 Nt5m Ntn3 Ntng1 Nucks1 Nucleolin Nudt3 Nuf2 Numa1 Nup155 Nup205 Nup210 Nup37 Nup42 Nup62 Nup88 Nusap1 Nxph1
Obi1 Odf2 Oip5 Oprl1 Orc6 Osbpl10 Otud7a P2rx2 P4htm Pabpn1 Pafah1b2 Pak1ip1 Pak5 Pak6 Palm Pank4 Panx1 Papola Pard3 Parn Parp2 Parp6 Patz1 Pbk Pbrm1
Pbx3 Pcbp4 Pcdha1 Pcdhac2 Pcdhgc4 Pcgf2 Pcgf3 Pcgf6 Pcif1 Pclaf Pcna Pcnt Pcyt1b Pdap1 Pde1c Pde3a Pde7a Pdss1 Pdzd4 Pfas Pfn4 Pgap4 Phactr1 Phactr3 Phc1
Phf1 Phf14 Phf19 Phf21a Phf6 Phox2a Phox2b Phtf1 Pidd1 Pif1 Pigo Pik3c2b Pimreg Pirt Piwil1 Pkmyt1 Plcb4 Plch1 Plekha5 Plekho1 Plk1 Plppr3 Plxnb1 Pmepa1 Pmf1
Pnma3 Podxl2 Pogk Pogz Pold3 Pole Polr1b Polr2a Polr2m POM121C Pou2f1 Pou3f2 Pou6f1 Ppan Ppfia2 Ppm1a Ppm1l Ppp1r17 Ppp1r7 Ppp1r9a Ppp2ca Ppp2cb Ppp2r2c Ppp2r2d Ppp3cb
Ppp4r1 Ppp4r3a Ppp6r2 Pprc1 Prc1 Prdm10 Prelid3a Prim1 Prima1 Prkar2a Prkcz Prmt1 Prmt3 Prox1 Prpf8 Prps1 Prr11 Prr36 Prrc2b Prrt4 Psd Psip1 Psmc3ip Psmg4 Pspc1
Psrc1 Ptbp2 Ptk2 Ptma Ptov1 Ptp4a1 Ptpdc1 Ptpmt1 Ptprs Ptrh2 Pttg1 Pum1 Pum2 Pus3 Pus7l Pwwp2a Pygo1 Qrich1 Qrsl1 Qser1 Qtman R3hdm2 Rab11b Rab11fip2 Rab11fip4
Rab23 Rab27a Rab34 Rab39b Rabl3 Racgap1 Rad18 Rad21 Rad51ap1 Rad54l2 Raf1 Ralgds Ranbp1 Ranbp17 Ranbp3 Rap2c Rapgef1 Rasgef1c Raver1 Rbfox1 Rbm12 Rbm15b Rbm22 Rbm33 Rbmx2
Rbsn Rbx1 Rcbtb1 Rcc1 Rcc2 Rcor2 Rcor3 Pan2 Rdx Recql4 Rem2 Reps1 Rere Rev1 Rfc3 Rfc5 Rfwd3 Rgs12 Rhbdd3 Rhno1 Rhobtb3 Rimklb Rims1 Rims2 Ripply2
Rmp24 Rnase12 Rnaseh2b Rnf122 Rnf144a Rnf168 Rnf217 Rnf220 Rnf4 Rnf44 Rogdi Rpap1 Rpf1 Rpgr Rpp25 Rpp30 Rprd2 Rrm1 Rrm2 Rsl1d1 Rsrc1 Rtel1 Rtkn2 Rtl1 Rtl5
Rtl9 Rtn1 Rundc3b Runx1t1 Sack1d Sall2 Samd1 Sapcd2 Sass6 Satb1 Sbf2 Sbk1 Scaf11 Scaf8 Scg5 Scn8a Sdad1 Sec61a2 Seh1l Senp6 Sephs1 Septin3 Serbp1 Sertad4 Set
Setbp1 Setd1a Setd1b Setd5 Setd7 Sf3a3 Sf3b2 Sf3b3 Sfmbt1 Sfpq Sfswap Sft2d3 Sfxn1 Sgce Sgo1 Sh3rf1 Shank2 Shfl Shroom2 SIAH1 Sinhcaf Sirt6 Ska1 Ska3 Skida1
Slain1 Slc19a1 Slc20a1 Slc22a15 Slc22a4 Slc25a53 Slc29a2 Slc35f2 Slc38a1 Slc38a2 Slc6a11 Slc6a15 Slc75a1 Slc7a14 Slc7a1 Slc7a6 Slc9a8 Slco5a1 Sltm Smad1 Smad2 Smad4 Smad5 Smarca4 Smarcad1
Smarcb1 Smarcc1 Smarcc2 Smarcd1 Smarce1 Smc1a Smg5 Smg7 Smg9 Smim10l2a Smim18 Smndc1 Smpd4 Sms Smyd2 Snap91 Sncaip Snn Snrnp200 Snrnp35 Snrnp70 Snrpa Snrpd1 Snrpe Snw1
Sos2 Sox12 Spag5 Spag7 Spast Spc24 Spg7 Spns1 Spock1 Spock2 Sppl3 Spred2 Sptbn2 Src Srcap Srpk1 Srrm1 Srrm2 Srrt Srsf1 Srsf2 Srsf3 Srsf4 Srsf6 Srsf7
Ssrp1 St6gal2 St8sia1 St8sia2 St8sia3 Stard7 Stau2 Stk35 Stmn1 Stox2 Strbp Strn4 Sumo2 Sumo3 Supt16 Suv39h1 Suv39h2 Sv2c Sybu Syncrip Syndig1 Synrg Syt11 Syt4 Tab1
Tacc3 Tada1 Taf1b Taf5l Tanc2 Tarbp2 Tars2 Tars3 Tbc1d30 Tbc1d9 Tbkbp1 Tbpl1 Tbrg4 Tcea2 Tceal1 Tcerg1 Tcf12 Tcf25 Tcf3 Tcf7l2 Tdg Tdrd3 Tenm3 Tent4a Terf1
Tet1 Tet3 Tfap2b Tfap4 Tfdp1 Thoc7 Thrap3 Thsd7a Thtpa Thumpd1 Tiam1 Ticrr Timeless Tk1 Tlcd3b Tle4 Tlk1 Tlk2 Tm7sf3 Tmcc2 Tmco4 Tmeff1 Tmem131l Tmem132a Tmem17
Tmem209 Tmem222 Tmem265 Tmem44 Tmem80 Tmie Tmpo Tnpo3 Tnrc18 Tnrc6a Toe1 Tonsl Top2a Topbp1 Tox3 Tpx2 Tra2b Traf4 Trappc6b Trib2 Trim24 Trim28 Trim33 Trim39 Trim59
Trio Trip13 Trmo Tro Troap Trrap Trub2 Tsacc Tshz3 Tspan6 Tspyl2 Ttk Ttc28 Ttc3 Ttc34 Ttc39a Ttc7b Ttl Ttll4 Tub Tuba1b Tubb3 Tubb4a Tubgcp2 Tubgcp3
Tulp4 Tusc1 Txlna Txnrd1 Tyms Tyw3 U2af1 U2af2 Ubald2 Ube2d3 Ube2e2 Ube2e3 Ube2i Ube2r2 Ube3d Ubqln2 Ubr1 Ubr5 Ubtf Uck2 Uhrf1 Ulk2 Unc79 Unk Upf3a
Usf2 Usp24 Usp29 Usp3 Usp40 Usp42 Usp7 Uspl1 Utp20 Vangl2 Vars1 Vars2 Vash1 Vash2 Vezf1 Vopp1 Vps16 Vps36 Vps37d Vps51 Vps9d1 Vrk1 Wac Wasf1 Wdhd1
Wdr13 Wdr3 Wdr41 Wdr43 Wdr90 Wiz Wnt10a Wnt3 Wscd2 Wtap Xkr5 XNDC1N Xpo4 Xpo6 Xpo7 Rad51 Xrcc2 Xrcc5 Xrn1 Xrn2 Yeats4 Yju2 Ylpm1 Ypel1 Ywhaz Zbtb14
Zbtb2 Zbtb20 Zbtb22 Zbtb38 Zbtb45 Zc3h11a Zc3h4 Zc3h7b Zc3hav1l Zcchc12 Zcchc8 Zeb1 Zfp1 Zfp2 Zfp207 Zfp24 Zfp335 Zfp407 Zfp414 Zfp422 Zfp423 Zfp451 Zfp462 Zfp507 Zfp512
Zfp512b Zfp518b Zfp523 Zfp532 Zfp536 Zfp608 Zfp609 Zfp618 Zfp628 Zfp647 Zfp652 Zfp653 Zfp668 Zfp704 Zfp710 Zfp740 Zfp746 Zfp821 Zfp827 Zfp90 Zfp91 Zfpm2 Zfr Zfta Zfyve9
Zmiz1 Zmym2 Zmym4 Zmynd11 ZNF221 ZNF236 ZNF248 ZNF25 ZNF35 ZNF358 ZNF362 ZNF384 ZNF646 Znrf1 Sp2 Zscan18 Zscan25 Zwint
